Gene set: CPC008 PC3 6H-tl hras26 brd-k01877528-10.0
Species: Homo sapiens
Database: Enrichr library LINCS L1000 Chem Pert
Set type: genes differentially expressed after treatment with a drug or compound
Resource: https://clue.io/

Up-regulated or higher (39):
ACSF2, ADH5, AKR1B1, AKR1C3, ALX3, APEH, APOE, ATP1A1, ATP2A3, AURKA, BBX, BHLHE40, C2orf68, C5, CA14, CARMIL1, CAT, CCHCR1, CEP83, CHMP1B, CORO1A, CREB3L1, DNAH9, DNAI2, DSG2,
FBXL6, HNRNPH2, HSPG2, HSPH1, IGHM, KANSL1L, MELK, NOS3, PHKB, PTK2B, RAP1GAP, SMC1A, SYK, TBXA2R

Down-regulated or lower (22):
ZSCAN12, ZZEF1, IFRD1, BAIAP3, ID4, MARCKS, AHCYL2, GATA3, PLA2G2E, CCNC, ZNHIT2, ZNF79, ZNF783, ZNHIT6, KIAA0319L, ZNF787, ZNHIT3, NRIP3, ZSCAN16, ZYX, ECPAS, ZRSR2
